Penicillin G-243 mg/kg in Saline-Rat-Kidney-5d
Rattus norvegicus, Enrichr library DrugMatrix

Set type: genes differentially expressed in rat or human cells and tissues after a compound
Resource: https://ntp.niehs.nih.gov/drugmatrix/

Up-regulated or higher (304):
Rps5 Vmp1 Sult1c2a Cops9 Vps25 Myh9 Hspbap1 Ifngr1 Gdi2 Nisch Per1 Mtus1 Fxyd2 Atp5f1d Timm10 G3bp2 Rps10 Hexa Rab17 Prodh2 Tob2 Calb1 Ewsr1 Gchfr Trir
Trak1 Kti12 Rpl32 Degs1 Nat8f3 Ndufs7 Psmb4 Rpl35a Hdip1 Wdr1 Tmem14c Ndrg1 Cldn3 Hao2 Selenof Crat Glrx3 Rin2 Comt Cubn C5h1orf210 Mrpl53 Gadd45a Eif2s2 C1qa
Tagln Tsc22d3 Mpc1 Pcca Dusp11 Pck1 Crem Txndc12 Acadm Use1 Uqcrh Ciao2a Ppcs Cnn3 Pnrc1 Tagln2 Fgf9 Msrb1 Tsc22d1 Nubp1 Ccn2 Cxcl12 Cstb Cpeb4 Selenoh
Nfe2l2 Herpud1 Mrps23 Zfp354a Anpep Gpc4 Atp5mc1 Lmcd1 Atp6v1f Fahd2a Fhl1 Tbc1d14 Retreg1 Rpl10a Tff3 Pdk2 Irak1 Ltap1 Nek7 Rarres2 Pfdn5 Snx5 Tmbim6 Gnpnat1 RGD1565889
Psma2 Mgat4b Med21 Tyrobp Commd6 Pacc1 Slc4a4 Pold4 Pdcd2 Depp1 Mpst Fth1 Fam120a Rps19 Plpbp Ephx2 Rps7-ps20 Selenop Lamtor2 Slc25a45 Rps20 Kmt2b Ripk4 Ndufs6 Eif4a1
Smpdl3a Serf2 Cic Cox7b Ntmt1 Lyz2 Ctsh Cd74 Egf Ndufb8 Atf3 Hpgd Selenow Ifrd1 Rps6 Slc22a12 Tarbp2 Sesn1 Retsat Rtcb Tuba1b Uqcrc2 Sar1b Nedd4l Eci3
Cblb Mgp Anxa1 Ran Cct2 Col6a3 Dstn Gamt Epb41l5 Atp5mf Scoc Arl6ip5 Dusp3 Rhoc Csrp1 Gdf15 Klf9 Grhpr Nt5e Hopx Gsta2 Pth2r Gstp1 Mgst1 Rmdn1
Ammecr1l Rida Ndufs2 Ndfip1 Rbm3 Tsku Ggh Aadat Tmem11 Emc3 Cdkn1a Acy1 Srsf11 Chpt1 Ptcd3 Ctsl Chd1l Plekhb2 Dus1l Cltrn Nherf1 Fkbp5 Ywhae Pnpla2 Lypla1
RGD1565157 Kmo Ltbp4 Nit2 Psat1 C1qb Acaa2 Odc1 Ncbp1 Iah1 Tgm2 Dcn Etfb Resf1 LOC120101643 C1h11orf58 Acsm2 Rpl39 Rpl13a Cope Araf Aspa Rapgef5 S100a16 Tgoln2
Chchd3 Ces1c Tnfrsf12a Thnsl2 Rpl10 Ybx1 Brk1 Ndufb10 Rps17 Cebpd Hsd17b10 Immt Abhd17c Timm13 RT1-DMb Calml4 Dcxr Zfp638 Spag9 Acadl Gsta3 LOC494529 Nme2 Hmgb1 Gpx3
F3 Cdc50a Btf3 Acly Pex11a Stard10 Ndel1 Gclm Ehhadh Dmgdh As3mt Sccpdh Sephs1 Btg2 Etnk1 Mcrip2 Hif1a Slc25a10 Rbm39 Hspa8 Fmc1 Igfbp3 Eif5 Umod Acta2
Gbe1 Ipmk Os9 Gk Plaat3 Mdh2 Cxcl10 Prdx1 Fbp1 Nptn Sub1 Atp1b1 Tnc Tmem252 RGD1564906 Tfam Pef1 Gatm Rpsa Tomm20 Atp5mc3 Atp5mc2 Tmem150a Tmed2 Igfbp5
Lrp2 Scnm1 Ppp1ca Vps29

Down-regulated or lower (296):
Abhd14b, Acaa1b, Acss2, Adam15, Adora3, Adss2, Agpat1, Agrn, Aifm1, Ak3, Akr1a1, Akr1b1, Akr7a3, Alas2, Aldh6a1, Amfr, Amhr2, Ankmy2, Ankrd13c, Apcs, Apoo, Arf4, Arl15, Armc10, Asic3,
Atp5f1a, Atp5po, Atp6ap2, Atp6v1a, Atp6v1c1, Banf1, Baz1b, Bckdhb, Bend5, Bkgd, Bnip3l, Bri3, Bud31, C13h1orf115, C13h1orf116, C1qbp, Calm3, Canx, Capn15, Ccdc47, Cdc42, Cdc5l, Cdipt, Cela1, Cfl1,
Chst10, Ciapin1, Cideb, Cisd1, Clk2, Cndp1, Cog2, Commd8, Copb2, Copz1, Cox7a2l, Cpt1a, Cryz, Csde1, Ctdsp1, Ctnnal1, Cxxc5, Cyb5a, Cyp2e1, Cyp4a8, Cyp51, Dao, Dapk1, Ddx27, Defb1,
Dhrs1, Dhtkd1, Dpp4, Dpp7, Dpys, Dusp2, Dusp7, Dynll1, Eef1b2, Egln1, Epcam, Erp29, Esd, Espn, Ethe1, Fahd1, Fam98a, Fbxo9, Fcf1, Fh, Fkbp1a, Fn3k, Folr1, Fos, Fst,
Fuom, G0s2, G6pc1, Gga3, Glul, Gnb1, Gnptg, Gpr21, Gss, Gstt3, Haao, Hbs1l, Hibadh, HIST1H4B, Hk1, Hmga2, Hmgn1, Hnmt, Hspa5, Hspe1, Ibsp, Id3, Ing4, Inhbe, Inmt,
Isyna1, Itpa, Jup, Kank1, Kcna2, Kctd6, Klk1b3, Pnp, L1cam, Lactb2, Lamp1, Larp4b, Ldha, Lhpp, LOC103690178, Luc7l2, Lypla2, Maf, Manba, Map3k12, Mavs, Mbd3, Med1, Mesd, Mfn2,
Mgat3, Micos10, Mmp2, Mogs, Mrfap1, Mrpl10, Mrpl15, Mrpl28, Mrpl41, Mrps12, Mrps16, Msl2, Mtx2, Mvd, Napa, Ndufa5, Ndufaf8, Ndufb11, Ndufb5, Nedd8, Nlgn2, Nme1, Npc2, Nptxr, Nudt16l1,
Oplah, Osbpl9, Osgin1, Pabir1, Palm2akap2, Pbld1, Pccb, Pdgfa, Pdia3, Pebp1, Pecr, Perp, Pfdn1, Pgam1, Phb2, Pklr, Plau, Pld2, Plpp3, Podxl, Ppp2ca, Prph, Prss8, Psma1, Psma4,
Psmc1, Psmg1, Psph, PTHR1, Pts, Pyroxd2, Rab29, Rad23b, Rbis, Rbm10, Rbpms2, Rhot1, Rnf7, Rnpep, Rock2, Rpl23, Rpl29, Rpl6, Rps11, Rraga, Rtl8a, S100a1, S100a4, Scn4a, Sdhb,
Sec11a, Septin4, Serp1, Sf3b2, Sft2d2, Skap2, Slc17a5, Slc22a2, Slc25a4, Slc25a52, Slc31a2, Slc35b3, Slc3a2, Slc6a18, Slc7a12, Slpi, Smpd1, Snrnp27, Snw1, Snx3, Sod1, Sostdc1, Sparc, Srrm2, St3gal6,
Stat3, Dst, Sumo3, Swi5, Tacr1, Taldo1, Tcea3, Tceal9, Tcp1, Thap3, Timm17a, Tle5, Tmem134, Tmem147, Tmem256, Tmem50a, Tmem50b, Tmpo, Tmt1a, Tnfsf12, Tomm22, Tpt1, Trappc1, Trappc2, Trnt1,
Tsen34, Tspan3, Tubb4b, Txnip, Ubl4a, Uck1, Ugdh, Urod, Usp5, Vdac2, Vps51, Wbp2, Wdr83os, Wfdc2, Wsb2, Xpo7, Ybx3, Ypel3, Ywhah, Zfp36l1, Zmynd8
